Organism: Homo sapiens
Source: Enrichr library LINCS L1000 Chem Pert Consensus Sigs
Set type: genes differentially expressed after treatment with a drug or compound
Resource: https://maayanlab.cloud/sigcom-lincs/#/Download

Up-regulated or higher (247):
NOP53 EHD3 UTP14A TACSTD2 PRG2 PROM1 DEFA4 ABCA12 PRAME F12 MX1 TFAP2C RGS10 PCP4 KRT1 HAL RAB38 INHBA LSM8 RAMP1 S100A12 CLDN4 ALOX5 S100A7 LEF1
LST1 CLIC3 PLBD1 HMGN4 TNFRSF21 FGL2 OXTR CHN2 ZNF185 MGP SPOCK1 SCUBE2 SNAP25 RHBDF1 PAN2 BANK1 BCHE MACROD1 ABAT CD81 GALNT7 MS4A3 JCHAIN GULP1 SERPINB2
RAB29 EFHD1 STK26 PRSS8 MXRA5 SLC4A1 ATP6V0A4 S100A9 MMP11 LUM RBP1 CTSH GREM1 CELSR2 MTMR1 ARID4B RAD23B HOXC6 TSPAN13 NME3 NVL DEFB1 CALML5 PPBP RNASE2
SEZ6L2 TENM1 MXRA7 CDHR1 ESR1 SFRP1 LYST FCER1G PTGDS INHBB GZMB GNG12 FCN1 POLR1D ST6GALNAC5 SERPING1 KAZN KRT23 PDZK1IP1 CBS TBC1D4 PYCARD POLG2 HMGCS1 IFI6
DEGS1 GREB1 HCK PFDN4 PRSS3 RAB11FIP2 PNMA8A SLC6A14 NEFM CXCL14 CNPY3 TESC MAB21L2 IGFBP5 CRISPLD2 BAZ2B COCH CD55 ASNS RUBCNL REPIN1 TRIM8 IGFBP2 PRP4K ZBTB18
THOC7 FADS2 IFITM2 MNDA IFITM1 PDZRN3 QPCT EFR3A NMU DDAH1 SLC24A3 CLC LSM5 EIF5A KRT2 AMIGO2 ARMCX3 ALAS2 ROGDI AKR7A2 STK39 PGGHG AHSP PXDN TYROBP
HBD SLC5A6 MS4A1 DCLK1 SOCS1 SRD5A1 MMP7 TRAF5 VSNL1 ARHGEF10 ZYX SERPINB9 VEGFA PTCH1 CXCL13 TGFB1I1 DES IFITM3 NUPR1 ARMCX1 APOD ARG1 TMEM158 CST6 GLB1L2
COL5A2 SIGLEC1 BLNK CST7 OSBPL8 RAP1GAP2 RNH1 CASP2 SDC3 LMOD1 FARP1 ACTG2 QPRT TXNDC9 RTCA KLK3 ELANE RPS17 USP3 TCL1A ATP6V0E2 LAMP5 TUBA1A OLFM4 REV3L
GABBR1 THOC2 SYT1 ISG15 RAB25 RGS2 CENPU FCGR3B SPON2 AEBP1 SERPINF1 SH3BGRL TPD52L1 MED13L PDCD4 CTBP2 KCNMB1 PF4 PLAAT3 CNN1 ADGRG6 FSD1 VCAN DNAJA3 EIF2S3
NKG7 OSR2 RNASE3 CCNG2 RAB33A SERPINA3 AKT3 HOXA10 RAP2C ALDH4A1 PAX5 PCOLCE CRAT CHAC1 HBB VPREB3 GGCT PSAT1 RANBP2 CHSY1 S100A8 DLK1

Down-regulated or lower (247):
SRSF7, GUCA2A, YIPF5, NHERF1, HLF, NUP85, OLFM1, KLF5, F2RL1, CHI3L1, SRSF6, ATP1A2, FOXG1, PRDX1, HOXB2, HSP90AA1, ADIRF, GPX3, PSMD11, MECOM, FABP4, GABRA2, STEAP3, EGLN3, DDX39A,
SLC27A3, ELL2, CLDN5, UQCRC1, CTSO, CAPN2, CIB1, APBB2, FAM107A, BSG, GGH, PSMD2, FXYD5, ID3, SET, CDC14B, IFRD2, FGFR3, PCYOX1, PLPBP, ITGA6, MAP4K4, ADGRL4, ATF3, SPON1,
CHMP4A, CIAO2B, OSMR, ADORA2B, SNRPB, POLR2H, GCLC, RNF167, NRP1, PLOD2, TGFBR2, SLC7A11, LAMP3, ANPEP, FN1, ID1, GPC3, CHMP1B, ASPH, LYPD1, PDE4DIP, CCNB1, FSCN1, NR1D2, SLC2A3,
HSPA8, NRIP3, NQO1, AKR1C1, FTH1, ACOX1, ABCC3, ALDH3A1, RGCC, SPRED2, FOSL1, PFKP, VWF, S100A10, SCGB1A1, TMPRSS4, PTPRN2, TMEM47, CXADR, KPNA4, STEAP1, EPAS1, HMGCS2, RYK, EMP1,
TCP1, GPX4, PCDH9, CYCS, SLC39A9, NDNF, PTN, BHLHE41, SLC20A1, RASIP1, JAG1, MMP1, GTPBP8, AKR1C3, ZNF232, DHRS2, AK4, LAMB3, MCTP1, ADH1C, CYP4B1, NR2F6, PTPRB, CDCA4, EDIL3,
FMO2, ANXA1, IL7R, TAGLN2, EREG, AKR1B1, NDRG1, BANF1, GNAI1, PCK1, DAZAP2, STX1A, CYC1, SDC2, SHB, PGK1, ITM2A, FOSB, ENO1, ZBTB38, CCK, AGAP1, PIR, HEY1, UPP1,
GSR, CSF1, THBS4, DHRS9, ABCG2, POPDC3, SLC1A3, UGT2B17, PUF60, TCIM, LTBP2, LRRC59, LAPTM4B, GNG11, OGFOD1, TFRC, GLUL, TENT5A, MYOF, PCOLCE2, LPL, CCL20, AKR1C2, IL10RB, CDC42,
SNAI2, AKR1B10, DHRS11, RDX, MMP10, SLC14A1, TM4SF1, NR2F1, ALDOA, AP1S2, CA12, UGDH, TXNRD1, GLIPR1, PSMB5, CBX1, MDK, EPHX1, DCBLD2, SLC4A4, FOLR1, CDH5, DHRS3, LYPLA1, SCGB2A1,
RBP4, PARL, GCLM, PLLP, MRPL58, PFN2, SPATA20, PNMA1, KDELR1, ST6GAL1, ADH1B, CA2, TNFAIP3, CES1, SLC1A4, GPX2, FABP5, CP, KLF9, FJX1, KYNU, MRPS7, SQSTM1, TMEM38B, CLDN10,
GOLT1B, RAB5C, ADRB2, MMD, ENC1, LOX, ANGPT1, BMP2, CPD, UCHL1, YWHAZ, BTG3, HMOX1, FLRT2, TPBG, HLA-DQA1, YTHDF1, TUBB4B, CLIC5, EIF4G1, EIF5, CCND1

Gene set: SJB-AF-2
